# rosiglitazone 77999 mouse GSE1458 sample 2588

Organism: Mus musculus
Source: Enrichr library Drug Perturbations from GEO
Set type: genes differentially expressed after treatment with a drug or compound
Resource: http://www.ncbi.nlm.nih.gov/geo/

Up-regulated or higher (299):
2310061I04Rik, A4galt, Abhd5, Acaa1a, Acaa1b, Acaa2, Acadm, Aco2, Acox1, Acsl1, Adig, Adipor2, Adissp, Agpat3, Ak2, Aldh1a7, Aldh9a1, Aldoa, Angptl4, Anxa2, Anxa5, Arl2, Arl4a, Arl6ip1, Arln,
Arxes2, Asns, Atf4, Atp5f1a, Atp5f1d, Atp5f1e, Atp5mj, Atp5mk, Atp5pf, Atp5po, Bcl2l13, Bkgd, Bsg, C9orf72, Cavin1, Cavin2, Cbr1, Cbr3, Ccnd2, Cebpb, Cenpb, Chchd10, Chchd3, Chp1, Cidea,
Cidec, Cmbl, Col6a2, Col6a3, Cops6, Coq9, Cox17, Cox5b, Cox6a1, Cox6a2, Cox7a2l, Cox7b, Cox7c, Cox8b, Cpt2, Crat, Cs, Csad, Scp2, Ctrl, Cyc1, Dbi, Decr1, Dlst, Dnaaf10,
Dnaja3, Dscaml1, Dynll1, Ech1, Eci1, Eif4a1, Elob, Eno1b, Ephx2, Erdr1x, Ero1a, Esrra, Etfa, Etfb, Fabp4, Fabp5, Fah, Fam162a, Fastk, Fdps, Fh1, Fmc1, Fscn1, G0s2, Gadd45g,
Gapdh, Gars1, Ghitm, Gk, Glrx, Cycs, Gm10221, GM19491, GM19947, Gng5, Gpd1, Gpi1, Grn, Grpel1, Gsto1, Gys1, H2ac6, Hadh, Hadhb, Hcfc1r1, Higd2a, Hk2, Hmgcs1, Hmgn1, Hmox1,
Hprt1, Hsd17b10, Hsd17b12, Hsd17b4, Hsp90b1, Hspa9, Hspd1, Hspe1, Idi1, Immt, Isca1, Isca2, Itpk1, Jund, Kcnj9, Kdg4, Kmt5a, Krt36, Ldha, Dld, Lipa, Lipe, Lonp1, Lonp2, Lpcat3,
Lrrc58, Lrrc59, Lss, Marchf5, Mdh2, Mgst3, Micos10, Micos13, Mrap, Mrpl12, Mrpl34, Mrpl37, Mrpl51, Mrps26, Msmo1, Mtx2, Mvd, Ndufa11, Ndufa2, Ndufa3, Ndufa5, Ndufa6, Ndufa7, Ndufa8, Ndufa9,
Ndufab1, Ndufb10, Ndufb11, Ndufb3, Ndufb5, Ndufb6, Ndufb7, Ndufb8, Ndufb9, Ndufc1, Ndufs2, Ndufs3, Ndufs5, Ndufs6, Ndufv1, Ndufv2, Ndufv3, Nectin2, Nicol1, Noct, Ogdh, Ormdl3, Pam16, Pck1, Pcx,
Pdc, Pdha1, Pdhb, Pdk4, Pex14, Pex5, Pfkl, Pgam1, Pgk1, Pgm2, Pim3, Pkm, Pla2g12a, Pla2g4f, Plin2, Pmm1, Pomp, Ppa1, Ppdpf, Ppif, Ppp1r14b, Ppp2r5a, Prdx3, Prelid3b, Psat1,
Psma1, Psmb3, Ptms, Qdpr, Rab5if, Ran, Reep6, Retsat, Rpia, Rpl19, Rpl36, Rpl37, Rpl41, Rpl7a, Rps13, Rps6, Rpsa-ps10, Rtn3, S100a11, Sapcd1, Saraf, Scarb1, Sdc4, Sdhaf1, Sdhb,
Sdhc, Sdhd, Selenbp2, Sf3a2, Sgta, Shkbp1, Slc25a1, Slc25a20, Slc25a39, Slc25a4, Slc2a1, Slirp, Smdt1, Snrk, Snrpb, Acat2, Sod1, Sorbs1, Sox13, Sqle, Ss18l2, Suclg1, Taldo1, Timm17a, Timm23,
Tle5, Tmem147, Tmx2, Tnp1, Tpi1, Trp53inp2, Tuba1b, Txn2, Txnrd3, U2af2, Ubb, Ubd, Uck1, Uqcr10, Uqcr11, Uqcrb, Uqcrc1, Uqcrc2, Uqcrh, Uqcrq, Usp8, Ywhab, Ywhaz, Znhit1

Down-regulated or lower (301):
Abhd16a, Acly, Adipoq, Adrm1, Agt, Ahcyl1, Ahnak, Akr7a5, Alad, Aldh2, Anapc11, Anapc5, Angptl2, Anxa8, Aoc3, Aox1, Apoc1, Arf1, Arpc1a, Atg12, Atp1b3, Atp6v0c, Atp6v0d1, Atp6v1g1, Atraid,
Aup1, B2m, BC004004, Bckdha, Bgn, Bmi1, Brk1, C3, C4a, Calm2, Cav1, Cavin3, Cbfb, Cbx4, Cd14, Cd47, Cd63, Cd81, Cdo1, Ces1d, Cfd, Chd4, Clk1, Clmb, Cnbp,
Cog6, Col5a2, Col6a1, Copb2, Cp, Crtap, Csde1, Csnk1g2, Cst3, Ctbp1, Ctdsp2, Ctsa, Ctsb, Ctsl, Cyb5a, Cyp2e1, Cyp2f2, Dcn, Ddt, Degs1, Dguok, Dhrs7, Dlk1, Dmtn, Dock9,
Dstn, Dync1h1, Dynll2, Echs1, Eef2, Eif3g, Eif4a2, Elovl5, Enpp2, Epn2, Ergic3, Fasn, Fbln2, Fkbp9, Flii, Fn1, Fth1, Ftl1-ps2, Fxyd1, Fzd4, Gabarap, Gabarapl1, Gatd3a, Gcdh, Gclm,
Glmp, Gm11353, Gm15772, Gm4354, Gm6570, Gnai2, Gnai3, Gnas, Gnb2, Gnpat, Gorasp2, Gpam, Gpd2, Gpx4, Grina, Gsn, Gstm1, Gstm3, Gstp1, Gstz1, H2-T11-ps, H2af-ps2, H3c11, H3c14, H3f3b,
Hdac5, Hdac6, Hk1, Hp, Hpcal1, Hsp90ab1, Dap, Idh1, Ifi27, Ifitm3, Igf1, Impdh1, Itih4, Itm2b, Bri3, Ivd, Jak1, Jarid2, Kansl2, Kdelr1, Mpp1, Klf9, Lamp1, Lamtor2, Laptm4a,
Lgals1, Lgals9, Lpl, Ly6a, Ly6c1, Ly6e, Lypla2, Map1lc3a, Mapk6, MARC2, Marveld1, Mat2a, Mbtps1, Mccc1, Mdm2, Morf4l1, Mrfap1, Msrb1, Mt1, Mt2, Psap, Mxd4, Myadm, Myh9, Myl12b,
Nampt, Naxe, Nfix, Nfkbia, Npc2, Nrip1, Nucb1, Nudt4, Nupr1, Orm1, Orm2, Orm3, Oxct1, Pabpc1, Palm, Pcbp2, Pcdhga10, Pcolce, Pdcd4, Phka2, Pik3r2, Pisd, Plin4, Plp2, Pnp,
Pnpla2, Pold2, Polr2f, Polr2l, Pparg, Prdx1, Prnp, Psma3, Psma7, Psmc6, Pttg1ip, Pxmp2, Rabac1, Rac1, Raf1, Ralgds, Rarres2, Retn, Rgs2, Rhou, Rnasek, Rnf181, Rnf19b, Rpl10, Rpl13,
Rpl18, Rpl21, Rpl22l1, Rpl27a-ps4, Rpl28, Rpl3, Rpl34, Rpl5, Rpl7, Rpl8, Rplp0, Rplp1, Rps10, Rps11, Rps15a, Rps16-ps2, Rps18-ps6, Rps19, Rps2, Rps23, Rps24, Rps26, Rps27a, Rps27rt, Rps3a1,
Rps5, Rps7, Rragc, Rsrp1, S100a4, S100a6, Scd1, Scd2, Shisa5, Slc25a10, Slc3a2, Slc7a5, Snu13, Snx3, Sparc, Sparcl1, Sqstm1, Srebf1, Srsf6, Stmp1, Stx4a, Sumo3, Sun2, Tapbp, Me1,
Thrsp, Tkt, Tmed4, Tmem205, Tmem230, Tmem43, Tnk2, Tpp1, Tpt1, Trafd1, Trib3, Trim28, Tsku, Tspan4, Tspo, Txn1, Ubc, Ube2l3, Ubl5, Ugt1a10, Unc50, Wbp1, Wfdc21, Ybx1, Zfr,
Zmynd11

Study: GSE1458
